Organism: Mus musculus
Source: Enrichr library RNAseq Automatic GEO Signatures Mouse
Set type: genes differentially expressed between conditions of a GEO RNA-seq study

Up-regulated or higher (250):
Slc25a23, Adgrf3, Atp8a2, Thbs4, Nt5c, Dhx37, Tmem52, Cuzd1, Pcolce2, Dlgap3, Tmem35a, Phf24, Mical1, Gm20683, Mybpc2, Dnph1, Cryba4, Cyp4f16, NAT6, Galns, Mrgpre, Polr1e, Tnip1, Zfp286, Ckb,
Gm13835, Afmid, Crip3, Septin1, Ttc34, Gpr119, Drd2, Prkcd, Fbn2, Fads1, Kif7, Map1a, Camsap3, Dap, Sypl2, Napepld, Cptp, Spta1, Pfkp, Fam131a, Kif26b, Pcolce, Insl6, Ucp2, Parp10,
Pdzd2, Adora1, Slc38a4, Syndig1, Rftn1, Fasn, Faap20, Rabgap1l, Erc2, Lgals3bp, Hspb3, Selenom, Tnnt3, Kcnab3, Epb41l1, Rabep2, Klhl13, Bok, Cchcr1, Rps4l, Gnao1, Otog, Ppp1r1a, Carmil3, Acta1,
Hyal1, Hsd3b7, AC109138.1, Frrs1, Tnfrsf23, Eps8l1, Klhdc8b, Epn3, Gm19426, Pgap6, Cacnb1, Cox19, Castor2, Flt4, Cntn2, Dzip1l, Stxbp2, Pld3, Dpysl3, Man2b2, Blmh, Rasef, Atat1, Bcl9, Samd10,
Lpar3, Dusp26, Fgf16, Ddr1, Cux2, Cenpi, Nrtn, Cfap36, Vmac, 5031410I06Rik, St3gal1, Hmgn5, Usp20, Tmem41a, St6galnac4, Plin3, Gamt, St14, 6430548M08Rik, Slc17a7, Epha8, Cdr2l, Limk2, Rgs12, Stxbp1,
Tceal5, Slc43a2, Scamp5, Cd24a, Ankrd55, Lamb3, Gnb3, Ccdc136, Mr1, Krt80, Rnf208, Il4ra, Hsbp1l1, Lsp1, Tgfa, Psat1, Cacna1a, Sephs2, Scn10a, Slc7a4, Tmem108, Ifit2, Nt5e, Rpp25, Plppr2,
Uchl1, Kif1a, 1700025G04Rik, Adap1, Smarcal1, Lnx1, Noct, Rnf181, Sec14l2, 2610028H24Rik, Rangap1, Ndrg4, Slc7a5, Endou, Pycard, Prim1, Fgf11, Cttn, Ripk4, Mmp23, Ubash3b, Edn3, Rasgef1a, Tmod4, Ctsz,
Scgb1c1, Cyp3a13, Obsl1, Jpt1, Lad1, Cstad, Septin6, Zdhhc2, Pde1c, Dffa, Eef1a1, Psip1, Adam11, Gpx1, Gm10052, Gpc4, Nubp1, Gm14561, Ankrd1, Ephb3, Hesx1, Tmem252, Fgl2, Klhl40, Mt3,
Ino80c, Sv2a, Rtl8c, Akr1b8, Dgki, Baiap2, Nrbp2, Elapor1, Gm4617, Chrna1, Cacna1g, Scd2, Mycbpap, Mdga1, Gm14303, Sntb1, Galk2, Pdk3, Ano5, Me2, Slc4a2, Sergef, Klre1, Slc44a3, Tspo,
Sema3b, Ppfia4, Pgm5, Aldh1b1, Srpk3, Carns1, Trim47, Rab31, Ptgr1, Ndnf, Tro, Blk, Mylk2, S100a13, Rita1, Shroom3, Bend4, Maged2, Prkag3, Crybb1, Gm11627, Sdc2, Cda, Sdc4, Lgi3

Down-regulated or lower (250):
2810025M15Rik, Aasdhppt, Abca12, Acot1, Acot2, Acot3, Acsl1, Acsm5, Adgrl4, Akr1b1, Alas1, Aldh6a1, Aldob, Alox5, Amot, Amy1, Angpt1, Angptl3, Ano8, Apex2, Arhgef3, Armc2, Armh4, Art4, Asb11,
Asb14, Asb18, Asb4, Asb5, Atp8a1, B3galnt2, Bdh1, Bdnf, Bivm, Btnl12, Bzw2, Ca2, Cacna1s, Canx, Carnmt1, Cd28, Cdc14b, Cenpv, Chm, Cldn5, Cmpk1, Cnot6l, Coa5, Cobll1, Cp,
Crybg3, Ctsc, Cul3, Cyp2j6, Cyp4b1, D830039M14Rik, Dcakd, Dct, Dglucy, Dhx32, Dll4, Dmac2l, Dram2, Efna1, Egflam, Egr2, Eif4e, Eif4g2, Eif5b, Enah, Epm2a, Erp44, Fah, Fam181b, Fbp2,
Fgf9, Fhl1, Fnip2, Fyco1, Fyn, Gabrr2, Galm, Galnt17, Gbp6, Gca, Gimap4, Glrx, Gm10762, Gm31663, Gm4631, Gm826, Gmnn, Gna12, Gng5, Gngt2, Gpbp1, Gpr22, Grb14, Gria2, Gsta1,
Hccs, Hexb, Hipk3, Hsd17b4, Ier3ip1, Ifi203, Iigp1, Inpp4b, Insyn1, Ipo13, Jak1, Jmy, Jph1, Kcnh7, Elk3, Kcnj2, Kcnv2, Lama2, Lamp2, Ldhd, Dld, Lifr, Lix1, Lpl, Lrrc39, Lrtm1,
Lypd8l, Maff, Maob, Mapk8, Mast2, Mat2a, Mccc2, Med13, Mef2c, Megf11, Mettl23, Mgst1, Mgst3, Mims1, Mitf, Mlycd, mt-Co3, Mterf2, Mtrnr2l7, Myadm, Myot, Nabp1, Nacc2, Nexn, Nfia,
Nmnat3, Ogdhl, Ogfrl1, Ogn, Oxnad1, P2ry1, Pcdhb20, Pcx, Pde7a, Pfkfb1, Pfkfb2, Pgap4, Phc1, Phyhd1, Pim1, Pitpnc1, Pkia, Pknox2, Plac9, Plin5, Pnrc1, Pon3, Ppargc1a, Ppm1a, Ppp1r3d,
Ppp3cb, Prag1, Prxl2c, Psme4, Pter, Ptp4a1, Rala, Ralgapa2, Rasal2, Rasl10b, Rbfox1, Retreg1, Retsat, Rgs4, Rgs7, Rhbdl3, Rhobtb3, Ripor2, Rnf128, Rorb, Rps6ka2, Sap30, Sat1, Cd36, Selenot,
Setmar, Sh3gl2, She, Slc12a5, Slc22a3, Slc25a26, Slc25a34, Slc25a46, Slc28a2, Slc2a12, Slc35a1, Slc40a1, Slf1, Smap2, Smco1, Smim13, Smim3, Smoc2, Snrpn, Stc2, Sybu, Tcf4, Tecrl, Tfeb, Timm21,
Tm2d1, Tmed5, Tmed7, Tmeff1, Tmem126a, Tmem150c, Tmem47, Tnik, Trdn, Tstd3, Ttc39b, Ttll1, Ube2e3, Ugp2, Usp25, Vopp1, Yipf7, Zfp46, Zfp493, Zfp758, Zfp770, Zfp874b, Zfp91, Zfp985

Set: Eb Action Remodel Death GSE138470 1
Study: GSE138470
